# Salmonella enterica serovar Typhimurium_mouse_cecum_GDS4622_microbe:66

Organism: Mus musculus
Source: Enrichr library Microbe Perturbations from GEO
Set type: genes differentially expressed after infection
Resource: http://www.ncbi.nlm.nih.gov/geo/

Up-regulated or higher (349):
Ifit1bl2, Lypd8l, 9330175E14Rik, AB124611, Acod1, Adamts4, Adgrf1, Adm, AI607873, AI747448, Ak4, Alpk1, Anxa1, Apaf1, Apobec3, Apod, Apol11b, Apol6, Apol9b, Aqp4, Areg, Arhgef12, Art2a, Art2b, Asns,
AW112010, B3galt5, B3gnt5, B3gnt7, Batf2, BC023105, BC025446, Bcl2l15, Bnip3, Bst1, Bst2, Bub1, C1rb, C1s1, C2, C3, C4a, C6, Calhm6, Ccl11, Ccl12, Ccl2, Ccl3, Ccl5, Ccl7,
Ccl8, Ccr4, Ccr5, Ccrl2, Cd274, Cd38, Cd47, Cd53, Cd74, Cebpd, Cemip, Cep55, Chi3l1, Chil3, Clca1, Clca2, Clec12a, Clec4a3, Clec4d, Clec4e, Clec5a, Cmpk2, Cp, Creld2, Csf3r,
Csta1, Ctsc, Cxcl10, Cxcl11, Cxcl13, Cxcl2, Cxcl5, Cxcl9, Cxcr2, Cybb, D730005E14Rik, Dcp2, Ddias, Dhrs9, Dhx58, Dnase1l3, Dram1, Duox2, Duoxa2, Egln3, Eif2ak2, Epha2, Ereg, Ero1a, F10,
Fam111a, Fcer1g, Fcgr1, Fcgr4, Fpr1, Fyb1, G530011O06Rik, Gbp11, Gbp2, Gbp2b, Gbp3, Gbp4, Gbp5, Gbp6, Gbp7, Gbp8, Gbp9, Gch1, Gda, Gdap10, Gem, Gm11545, Gm12185, Gm12250, Gvin2,
Gm4841, Iigp1c, Gm5150, Gm5431, Gvin4, Gmppb, Gna14, Lilrb4b, Gpr141, Gpr65, Gk, Gzmb, H2-Ab1, H2-DMa, H2-DMb2, H2-Q5, H2-Q6, H2-T24, Herc6, Hk2, Hmox1, Hp, Hsd11b1, Hsph1, Hyou1,
Ifit3b, Icam1, Ido1, Ifi203, Ifi205, Ifi44, Ifi47, Ifit1, Ifit2, Ifit3, Ifitm1, Ifitm6, Igfbp5, Igsf6, Iigp1b, Il15ra, Il18bp, Il1a, Il1b, Il1r2, Il1rn, Il22, Il2rg, Il33, IL1F9,
Il6, Inf2, Irgm1, Irgm2, Isg15, Itgam, Itgb2, Klhl6, Klra2, Lair1, Lap3, Lcn2, Lcp2, Lgals2, Lif, Lilrb4a, LOC100038947, Lrg1, Ly6c1, Ly6f, Ly6i, Ly6a, Ly86, Mfsd2a, Mlkl,
Mmp10, Mmp3, Mmp8, Ifi211, Mpeg1, Ms4a4a, Ms4a4c, Ms4a4d, Ms4a6b, Ms4a6c, Ms4a6d, Mthfd2, Mx1, Mx2, Nabp1, Nampt, Nkg7, Nlrc5, Nlrp9b, Nos2, Nrg1, Nucb2, Oas1b, Oas2, Oas3,
Oasl2, Osmr, P4ha1, Pappa, Parp11, Parp14, Pdia6, Pfkfb3, Pfkp, Phf11a, Phf11d, Pi15, Pilra, Pira2, Pirb, Pla2g2a, Pla2g5, Pla2g7, Plaur, Plek, Plet1, Pnpla1, Ppih, Prrg4, Prss27,
Psat1, Psmb8, Psmb9, Ptk6, Ifi208, Ifi213, Ifi209, Rad54l, Rdh16, Rdh18-ps, Rdh9, Reg3b, Reg3g, Ripk3, Rnf19b, Rnf213, Rsad2, Rtp4, S100a8, S100a9, Saa3, Saxo1, Sbno2, Scimp, Sdf2l1,
Sell, Serpina3c, Serpina3f, Serpina3h, Serpina3m, Serpina3n, Serping1, Slamf7, Slamf8, Slc10a6, Slc13a1, Slc16a3, Slc43a3, Slc5a9, Slc7a11, Slfn1, Slfn10, Slfn2, Slfn4, Smpdl3b, Snx10, Socs1, Socs3, Sp100, Spats2l,
Spink1, Sprr2h, St3gal4, Stat1, Stat2, Steap4, Sting1, Stom, Tac1, Tap1, Tarm1, Tat, Tc2n, Tfrc, Tgm2, Tgtp1, Themis2, Tifa, Timp1, Timp3, Tlr13, Tlr4, Tlr7, Tlr8, Tnf,
Tnfaip2, Tnfaip3, Tnfrsf1b, Tnfrsf23, Tnfsf10, Tnfsf9, Tnip3, Trem3, Treml4, Trim15, Trim30a, Trim40, Ubd, Ube2l6, Upp1, Usp18, Vcam1, Wars1, Xaf1, Xdh, Xist, Zbp1, Zbtb16, Zdhhc2

Down-regulated or lower (251):
Mettl26, Cabcoco1, 2810408A11Rik, Bkgd, Elapor1, Aadac, Aamdc, Abcb1a, Abcb6, Acp6, Acsf2, Acsl3, Acsm3, Acss1, Actg2, Adamts18, Adra2a, Agmo, Akr1c14, Akr1c19, Aldh1a7, Aldob, Alpi, Ang4, Angptl2,
Ank, Aoc1, Aqp11, Aqp8, Arg2, Arhgap20, B3gnt6, B930036N10Rik, Bche, Bco2, Best2, Ca3, Cat, Cbr1, Cbr2, Cbr3, Cbr4, Cbs, Ccdc107, Ccdc122, Cd209f, Cda, Ces1d, Ces1e, Ces1f,
Ces1g, Ces2a, Ces2c, Chp2, Cipc, Cirbp, Cldn4, Cldn8, Clec2e, Cmbl, Cmtm8, Cox7a1, Cpn1, Crip1, Cry2, Cryl1, Cth, Cubn, Cyp2c55, Cyp2d22, Cyp2s1, Cyp2w1, Cyp4b1, Cyp4f15, Ddc,
Ddx3y, Dio1, Dpep1, Dpyd, Edn1, Efna3, Ehhadh, Eif2s3y, Eno3, Entpd5, Entrep1, Ephx2, Exph5, Fabp2, Fam161a, Fbxo36, Fcrl2, Fhl1, Fmo4, Fmo5, Gab1, Gal3st2, Galc, Galm, Gas6,
Gde1, Gja5, Gm1123, Gm13375, Gal3st2c, Gnal, Gnb5, Gpt, Gsdmc2, Gsdmc3, Gsdmc4, Gsta3, Gstk1, Gstm1, Gstm2, Gstm3, Gstm4, Gstm6, Gstm7, Gstt1, H1f2, Hadh, Hao2, Hmgcs2, Hnf1b,
Hpgd, Hsd17b13, Hsd17b2, Hsd3b2, Hsd3b3, Hunk, Hykk, Il15, Itih5, Kdm5d, Krt17, LOC637260, Lpo, Lrat, Ly6g6c, Maob, Map2k6, Mep1a, Tmt1a2, Tmt1a3, Mir200b, Mptx1, Nceh1, Nedd9, Nipsnap1,
Nqo1, Ca2, Nrep, Nts, Ogn, Otc, Pcca, Pck1, Pcp4, Pcp4l1, Pdcd4, Pde8b, Pdk2, Pf4, Phgr1, Pitpnm3, Pla2g3, Pllp, Pln, Pls3, Pm20d1, Pnpo, Ppara, Ppargc1a, Prkg2,
Prnp, Pycard, Rapgef4, Rasgef1b, Rbp2, Reep6, Retn, Retnla, Retreg1, Rnase1, Rnf152, Rnf32, Rorc, S100g, Sack1b, Scd1, Scin, Selenbp1, Selenbp2, Sema4g, Sfxn3, Sgk1, Sh3rf2, Shpk, Slc10a5,
Slc16a9, Slc17a2, Slc17a4, Slc20a1, Slc22a1, Slc22a4, Slc25a35, Slc27a2, Slc30a10, Slc34a2, Slc35e3, Slc37a2, Slc8a1, Smim24, Smpx, Snord104, Snrk, Sorbs2, Speer8-ps1, St3gal5, Stard5, Sult1a1, Sult1c2, Sycn, Synpo2,
Tbc1d24, Tex9, Tlr5, Tmem117, Tmem171, Tmprss12, Tpm2, Tpmt, Tppp, Trpm6, Trpv6, Tsku, Ttr, Ugdh, Ugt2b35, Ugt2b36, Ugt2b5, Ugt8a, Uty, Vat1, Vaultrc5, Vav3, Vsig2, Vstm5, Wfdc1,
Ypel3

Study: GDS4622
